# NXPE4

Organism: Homo sapiens
Source: Harmonizome dataset LINCS L1000 CMAP CRISPR Knockout Consensus Signatures
Set type: gene perturbation
Association: gene-gene associations by differential expression of gene A following perturbation of gene B
Measurement: gene expression by L1000 assay

neurexophilin and PC-esterase domain family, member 4.  (NCBI Entrez Gene Database, 54827)

Increased expression (250):
RPS4Y1, LGALS13, EIF1AY, HBB, HOPX, FABP7, LTF, TFPI, KDM5D, TMEM38B, RBM3, SKIC8, MAL, IFI44L, IFIT1, COMMD10, SELL, CCNA2, ARID4A, CEACAM5, TXNDC9, CLCA4, KRT13, DLK1, RNASE6,
POLE2, DCK, LMO3, IFITM1, MSMO1, CEP15, ACOX2, ITGAE, COX7A1, HNMT, RARRES1, SDC2, CTSS, XPO7, OXA1L, RAD23B, PLN, CXCL12, IMPA2, PDE4B, COPS4, MAOA, CD52, SPTSSA, SLC35A5,
ANG, CRABP1, CDH3, BCL11A, ATG5, RMND1, TSPAN6, SELENOT, ARPC5, ASH2L, ACAT2, C1orf54, NRN1, SLC5A6, LXN, GTPBP8, NEBL, FCGBP, LAMP3, GSTA4, MGAT4A, EPAS1, SPARC, SERPINB9, KRCC1,
OLFM1, ATRAID, SPARCL1, TSPAN7, CRYL1, CD300A, GALNT12, PCP4, CD48, ESD, GGH, MGP, DCXR, PLPBP, PRPF4, RPRD1A, SLC15A2, ALDH3A2, PCLAF, UGP2, A2M, PRDX3, S100A8, MAD2L1, SOX11,
SCAMP1, HAUS4, ACP5, UXT, LSM2, TMSB15A, ADH1B, MOXD1, IDH2, PSMD10, TCEAL1, IFI44, B3GNT2, DNASE1L3, FHL1, LPXN, THYN1, DLGAP5, ASCL1, MAGT1, MYCL, ADK, RPL35, RPA3, PTPRO,
ANOS1, COL4A3, LMNB1, SELENOP, PSMA3, RMI1, CPQ, CPVL, MYBPC1, CD200, HPF1, KLHL23, MSRB2, PBX1, NDN, RHOT1, ADRA2A, AGA, IKBKE, EAPP, SPINK2, GPX3, CLDN8, ZDHHC6, PADI2,
COMMD8, LSP1, CYB5A, ELOVL6, TIMP3, POT1, CREM, TSPAN31, DAZAP2, CCNB1IP1, MAB21L2, AK4, FAM162A, LY86, MAGEH1, CA4, COQ2, RPL26, HADHA, FXYD6, OAS2, SPRED2, SLC4A4, CEACAM7, NUCKS1,
COLEC12, PPA2, NQO1, PLA2G2A, PTGS2, CDC42, PPP2R3C, ATP5F1C, UQCRC2, RGS10, HLA-F-AS1, MSH2, NME4, DIRAS3, ARHGAP15, SULT1B1, IFT52, HERC6, ANXA6, SEPHS1, GEMIN2, GPA33, CNOT8, SKP1, MYO5C,
ATP10B, RPS5, RBM47, TMEM230, DDX3Y, PSME1, GSTO1, BCL2A1, S100A7, IFIT5, UBE2E1, ALDH3A1, SUMO3, CCNB2, RPL36, NIPSNAP1, PRIM1, CDKN3, DET1, ADGRF5, HPGDS, CEACAM6, GTF2H5, NDUFS4, DDX60,
ABHD10, CDH1, EXOC5, MMP12, NUP37, CHMP5, LPAR6, PRMT1, BIRC5, PARM1, TMEM14B, C1GALT1C1, GATM, LTA4H, MDH1, ASF1A, CETN2, CREBL2, CNIH1, SLC25A12, PEX2, C1orf115, NMB, IGBP1, ADORA2B

Decreased expression (250):
XIC, CHAC1, KRT14, SCGB2A1, SCGB2A2, SCGB1D2, H2BC12, HSPA1A, SLC38A1, KRT17, TXLNA, STC2, CDKN1A, HCRT, PLXNA1, ASNS, WT1, VNN1, KLK11, CX3CR1, NEAT1, MFAP3L, PLAAT3, COMP, COL16A1,
CRISPLD2, ANKRD11, HSPA6, G0S2, AHNAK2, GADD45A, WARS1, SNAI2, ANO1, AMIGO2, GAB2, PAEP, SLC20A1, DMTF1, LEF1, PFKFB3, HMOX1, GOLGA8A, RABEP2, IER5, PLK2, KLK10, SERPINB2, SKIC2, AMDHD2,
IGF1R, AEBP1, DNAJB2, LYPD1, IGF2R, OFD1, SLC75A1, SLC30A1, ARHGAP29, RUNX1, ZRSR2, AMOTL2, PCDH9, PNN, TNFRSF10B, KRT23, DUSP7, PPFIA1, H2BC5, FADS3, SSBP2, LAMC2, KLK5, DDX3X, TES,
MICAL2, ENAH, CA2, OSR2, BRD4, HIP1R, FZD2, LUC7L3, COL5A2, SERPINA1, ZYX, TYMP, SPON2, AZU1, CRISP3, SPATA20, RRS1, NOTCH2NLA, SMC1A, MYRF, UCP2, PERP, HSPH1, TP53BP2, NDUFV1,
PLOD3, SOX17, GAS6, S100A11, CTSA, PSMD2, LAMP1, COL11A1, PRRC2C, IGF2BP3, NOTCH2, CLCN7, PXDN, HOXB7, DSP, SLC2A6, COL6A2, PABPC4, DOCK9, PLEKHM1, CDK5RAP3, IRS2, SLC3A2, YTHDF1, GARS1,
COL1A1, INPPL1, EGR1, HAL, TUFT1, KRT16, FGFR1, PPP1R15A, PLXNB2, HP, H2AC6, RELB, CEBPB, ARGLU1, TIMM22, BIK, VAMP1, CXCL2, CCN2, TRIM29, SNRNP70, TSC2, TRIM44, TPM1, IRAK1,
TSC22D2, MTCL1, ARHGEF2, MYC, FOXO1, BMP2, DNAJC2, SERPINA5, GPNMB, PKD1P1, BTG1, MAPKBP1, FOXD1, COL4A5, CSRP1, TPP1, PHIP, H2BC21, LAMB3, USP47, RUNX3, SLC7A5, NAV3, CLTB, AP3D1,
SLTM, TNFRSF21, BRD2, ULK1, NPAS2, NXF1, UBR4, ELF4, AKAP9, LRPAP1, NUDC, STIP1, HSPB8, SERPINE1, CBX6, MYOF, YBX3, COL5A1, INHBA, RRP12, SLC35D1, SPINK1, ATG2A, PILRB, DST,
CAPRIN2, COL2A1, CNOT4, BTBD3, MYH9, GNL2, IGHMBP2, MAP4K5, NOP2, TFPI2, JMJD1C, STK25, VTCN1, FHL2, COL7A1, ARHGEF7, HOXB6, NADSYN1, TPSAB1, CHD4, CDIPT, FTSJ3, TWIST1, ESR1, CARD10,
TCIRG1, MMP1, MXD4, PDHX, SLC2A1, HERC2, SIK1, APOB, MVP, MAGEA3, BCL2L1, CCNL2, KLC1, INPP4B, EIF6, REXO2, FILIP1L, LAMB1, SAFB2, LOXL2, SLC36A1, CTBP2, TGFBI, BAZ2A, DDX21

Link: https://ncbi.nlm.nih.gov/gene/54827
